Organism: Homo sapiens
Source: Harmonizome dataset Tahoe Therapeutics Tahoe 100M Perturbation Atlas
Set type: drug perturbation
Association: gene-drug perturbation associations by differential expression of gene following drug perturbation
Measurement: gene expression by RNA-seq

Increased expression (100):
- NAMPT (nicotinamide phosphoribosyltransferase)
- GPRC5A (G protein-coupled receptor class C group 5 member A)
- PCBP2 (poly(rC) binding protein 2)
- FNDC3B (fibronectin type III domain containing 3B)
- FAM13A (family with sequence similarity 13 member A)
- HSP90B1 (heat shock protein 90 beta family member 1)
- GPC6 (glypican 6)
- AKAP12 (A-kinase anchoring protein 12)
- ZNF292 (zinc finger protein 292)
- NAV2 (neuron navigator 2)
- GOLGA4 (golgin A4)
- UBR5 (ubiquitin protein ligase E3 component n-recognin 5)
- PRELID2 (PRELI domain containing 2)
- ELL2 (elongation factor for RNA polymerase II 2)
- SMAD3 (SMAD family member 3)
- PDK3 (pyruvate dehydrogenase kinase 3)
- PARP8 (poly(ADP-ribose) polymerase family member 8)
- PIAS2 (protein inhibitor of activated STAT 2)
- DLG1 (discs large MAGUK scaffold protein 1)
- ITGB1 (integrin subunit beta 1)
- RBPJ (recombination signal binding protein for immunoglobulin kappa J region)
- FHIP1A (FHF complex subunit HOOK interacting protein 1A)
- TRIO (trio Rho guanine nucleotide exchange factor)
- ESYT2 (extended synaptotagmin 2)
- HELZ (helicase with zinc finger)
- ABCA1 (ATP binding cassette subfamily A member 1)
- ATP13A3 (ATPase 13A3)
- NBAS (NBAS subunit of NRZ tethering complex)
- ERO1A (endoplasmic reticulum oxidoreductase 1 alpha)
- ADD3 (adducin 3)
- HSPA5 (heat shock protein family A (Hsp70) member 5)
- SERPINE1 (serpin family E member 1)
- SEC23A (SEC23 homolog A, COPII component)
- RICTOR (RPTOR independent companion of MTOR complex 2)
- LDHA (lactate dehydrogenase A)
- HSP90AB1 (heat shock protein 90 alpha family class B member 1)
- FBXL13 (F-box and leucine rich repeat protein 13)
- PTPN14 (protein tyrosine phosphatase non-receptor type 14)
- GBE1 (1,4-alpha-glucan branching enzyme 1)
- PTPRR (protein tyrosine phosphatase receptor type R)
- SOD2 (superoxide dismutase 2)
- KMT2C (lysine methyltransferase 2C)
- MEF2A (myocyte enhancer factor 2A)
- PDIA3 (protein disulfide isomerase family A member 3)
- UBA6 (ubiquitin like modifier activating enzyme 6)
- HIF1A (hypoxia inducible factor 1 subunit alpha)
- FLNB (filamin B)
- APLP2 (amyloid beta precursor like protein 2)
- CHD1L (chromodomain helicase DNA binding protein 1 like)
- PLOD2 (procollagen-lysine,2-oxoglutarate 5-dioxygenase 2)
- AHR (aryl hydrocarbon receptor)
- HAS2 (hyaluronan synthase 2)
- USP3 (ubiquitin specific peptidase 3)
- PLIN2 (perilipin 2)
- GPAT3 (glycerol-3-phosphate acyltransferase 3)
- ASPH (aspartate beta-hydroxylase)
- RUNX1 (RUNX family transcription factor 1)
- CACNB4 (calcium voltage-gated channel auxiliary subunit beta 4)
- RARB (retinoic acid receptor beta)
- SLTM (SAFB like transcription modulator)
- ANXA1 (annexin A1)
- PPFIBP1 (PPFIB scaffold protein 1)
- KDM2A (lysine demethylase 2A)
- SUCO (SUN domain containing ossification factor)
- MYOF (myoferlin)
- UACA (uveal autoantigen with coiled-coil domains and ankyrin repeats)
- MSN (moesin)
- NDRG1 (N-myc downstream regulated 1)
- RTN4 (reticulon 4)
- RAB8B (RAB8B, member RAS oncogene family)
- RAD51B (RAD51 paralog B)
- USP34 (ubiquitin specific peptidase 34)
- DYRK1A (dual specificity tyrosine phosphorylation regulated kinase 1A)
- BBX (BBX high mobility group box domain containing)
- ENO1 (enolase 1)
- IBTK (inhibitor of Bruton tyrosine kinase)
- RAB6A (RAB6A, member RAS oncogene family)
- FBXO32 (F-box protein 32)
- TBC1D8 (TBC1 domain family member 8)
- PTK2 (protein tyrosine kinase 2)
- P4HA1 (prolyl 4-hydroxylase subunit alpha 1)
- RIOK3 (RIO kinase 3)
- LIFR (LIF receptor subunit alpha)
- CD109 (CD109 molecule)
- COPA (coat protein complex I subunit alpha)
- MYCBP2 (MYC binding protein 2)
- EDIL3 (EGF like and discoidin domains 3)
- PHLDA1 (pleckstrin homology like domain family A member 1)
- MAP3K2 (mitogen-activated protein kinase kinase kinase 2)
- DAB2 (DAB adaptor protein 2)
- PDIA6 (protein disulfide isomerase family A member 6)
- GRB10 (growth factor receptor bound protein 10)
- XPO1 (exportin 1)
- RBMS3 (RNA binding motif single stranded interacting protein 3)
- KLF7 (KLF transcription factor 7)
- HERC3 (HECT and RLD domain containing E3 ubiquitin protein ligase 3)
- SPAG9 (sperm associated antigen 9)
- EEF2 (eukaryotic translation elongation factor 2)
- INSIG2 (insulin induced gene 2)
- CDCP1 (CUB domain containing protein 1)

Decreased expression (100):
- TMSB10 (thymosin beta 10)
- CD55 (CD55 molecule (Cromer blood group))
- GLCCI1 (glucocorticoid induced 1)
- HMGA2 (high mobility group AT-hook 2)
- PITPNC1 (phosphatidylinositol transfer protein cytoplasmic 1)
- STC1 (stanniocalcin 1)
- VIM (vimentin)
- CXCL8 (C-X-C motif chemokine ligand 8)
- NTN4 (netrin 4)
- ZSWIM6 (zinc finger SWIM-type containing 6)
- EXT1 (exostosin glycosyltransferase 1)
- CSGALNACT1 (chondroitin sulfate N-acetylgalactosaminyltransferase 1)
- FAM20C (FAM20C golgi associated secretory pathway kinase)
- AADAC (arylacetamide deacetylase)
- IER3 (immediate early response 3)
- NRG1 (neuregulin 1)
- RPL35A (ribosomal protein L35a)
- PTGS2 (prostaglandin-endoperoxide synthase 2)
- RPS19 (ribosomal protein S19)
- OSMR (oncostatin M receptor)
- VRK2 (VRK serine/threonine kinase 2)
- NHS (NHS actin remodeling regulator)
- CAMK1D (calcium/calmodulin dependent protein kinase ID)
- ZNF804A (zinc finger protein 804A)
- MT2A (metallothionein 2A)
- ABL2 (ABL proto-oncogene 2, non-receptor tyrosine kinase)
- KYNU (kynureninase)
- EGR1 (early growth response 1)
- PALM2AKAP2 (PALM2 and AKAP2 fusion)
- LOX (lysyl oxidase)
- FN1 (fibronectin 1)
- NLK (nemo like kinase)
- RPLP1 (ribosomal protein lateral stalk subunit P1)
- ERN1 (endoplasmic reticulum to nucleus signaling 1)
- FBN1 (fibrillin 1)
- AGAP1 (ArfGAP with GTPase domain, ankyrin repeat and PH domain 1)
- GFPT2 (glutamine--fructose-6-phosphate transaminase 2)
- GLIS3 (GLIS family zinc finger 3)
- RPL31 (ribosomal protein L31)
- RPS8 (ribosomal protein S8)
- RPLP2 (ribosomal protein lateral stalk subunit P2)
- HLA-B (major histocompatibility complex, class I, B)
- TPT1 (tumor protein, translationally-controlled 1)
- RPL34 (ribosomal protein L34)
- SEMA3A (semaphorin 3A)
- NCOA7 (nuclear receptor coactivator 7)
- PTMA (prothymosin alpha)
- DAAM1 (dishevelled associated activator of morphogenesis 1)
- CDH13 (cadherin 13)
- RPL37A (ribosomal protein L37a)
- HERC4 (HECT and RLD domain containing E3 ubiquitin protein ligase 4)
- WLS (Wnt ligand secretion mediator)
- INTS6 (integrator complex subunit 6)
- GNB1 (G protein subunit beta 1)
- DPYD (dihydropyrimidine dehydrogenase)
- RIGI (RNA sensor RIG-I)
- PID1 (phosphotyrosine interaction domain containing 1)
- RPS29 (ribosomal protein S29)
- GAPDH (glyceraldehyde-3-phosphate dehydrogenase)
- SIPA1L1 (signal induced proliferation associated 1 like 1)
- ABTB2 (ankyrin repeat and BTB domain containing 2)
- CLMP (CXADR like cell adhesion molecule)
- RPL32 (ribosomal protein L32)
- BPTF (bromodomain PHD finger transcription factor)
- RPL19 (ribosomal protein L19)
- ADAMTS6 (ADAM metallopeptidase with thrombospondin type 1 motif 6)
- SEPTIN9 (septin 9)
- CLIC4 (CLIC family member 4)
- COL12A1 (collagen type XII alpha 1 chain)
- AVIL (advillin)
- HDAC4 (histone deacetylase 4)
- EIF1 (eukaryotic translation initiation factor 1)
- RPS12 (ribosomal protein S12)
- S100A6 (S100 calcium binding protein A6)
- TM4SF1 (transmembrane 4 L six family member 1)
- FRMD4A (FERM domain containing 4A)
- TEAD1 (TEA domain transcription factor 1)
- RPL9 (ribosomal protein L9)
- ATG7 (autophagy related 7)
- ACTG1 (actin gamma 1)
- CYP1B1 (cytochrome P450 family 1 subfamily B member 1)
- STXBP5 (syntaxin binding protein 5)
- MARCKS (myristoylated alanine rich protein kinase C substrate)
- NUMB (NUMB endocytic adaptor protein)
- PSEN1 (presenilin 1)
- RABGEF1 (RAB guanine nucleotide exchange factor 1)
- TIMP1 (TIMP metallopeptidase inhibitor 1)
- MTSS1 (MTSS I-BAR domain containing 1)
- CCDC88A (coiled-coil and HOOK domain protein 88A)
- TRPS1 (transcriptional repressor GATA binding 1)
- CUX1 (cut like homeobox 1)
- PCNX4 (pecanex 4)
- PLCB1 (phospholipase C beta 1)
- RSU1 (Ras suppressor protein 1)
- DNER (delta/notch like EGF repeat containing)
- PAPPA (pappalysin 1)
- FNBP1 (formin binding protein 1)
- TFPI2 (tissue factor pathway inhibitor 2)
- TNS3 (tensin 3)
- RPS21 (ribosomal protein S21)

Gene list: (S)-Crizotinib_NCI-H1792
(S)-Crizotinib perturbation in NCI-H1792 cell line (Tahoe Therapeutics)
